Gene list: LJP005 SKBR3 24H-TG-101348-0.37
Species: Homo sapiens
Database: Enrichr library LINCS L1000 Chem Pert
Set type: genes differentially expressed after treatment with a drug or compound
Resource: https://clue.io/

Up-regulated or higher (29):
ATP1B1, CA2, DAPK1, DDIT4, DICER1, GALNT3, GALNT6, GALNT7, H2AC6, IGHM, INHBB, KRAS, MAP7, OAT, PCDH9, PCK2, PHGDH, PPP3CA, PSAT1, RGS2, SERP1, SESN1, SIRT3, SLC38A1, SLC7A8,
SOX9, SPINT2, TPD52, TPD52L1

Down-regulated or lower (40):
PRAME CCL20 IFIT1 MAL PTN VIM WFDC2 MAGEA6 BEX1 MYH11 EMX2 SPP1 ALDH1A2 CNDP2 MX2 CXCL8 TFPI MAGEA3 DPYD C3 TGM2 CD1E PLAT DEFB1 MAGEA12
S100A9 FZD7 RTN1 MGP EMP1 CCL2 RNASE1 TNFSF10 KCNJ15 SERPINA1 PTGS2 IGFBP7 KYNU MAOA TACSTD2
